Silenced gene: ZNF589
Species: Homo sapiens
Database: CM4AI KOLF21J CRISPRi Gene Perturbation Atlas, Harmonizome

Up-regulated genes (192):
TBC1D1, TSG101, CATIP, CALML5, KCNK3, MCHR2, SCN2B, REELD1, PLP1, MUC22, PCDH19, CLEC3A, CKMT1A, PTGIR, HTR4, GIMAP4, SPMIP9, ZNF446, ETV3L, GARIN4, YY1AP1, H1-6, P2RX3, PITX3, OR6F1,
TMEM52B, OR52P1, DNPH1, SND1, CIMIP5, PIWIL1, RETSAT, ROM1, UBAP2L, NPLOC4, LSP1, OR52H1, DIPK1C, SLC6A20, ERLN, SPINK13, NUPR1, A3GALT2, FFAR1, USP35, EXTL1, NYAP2, JCHAIN, SPINT3, CAPSL,
MPP4, GPR83, CD5, SLC22A25, ESRRA, KCNA2, RTN4RL1, PEAK3, KLHL6, FASTK, FAM153A, OR14A16, CCDC88A, ELAPOR2, AGXT2, CRYAA, ZNF200, FPR2, ODF1, DSG1, PKP1, NUTM2F, ALB, KCNC2, ROPN1,
ZACN, SLC10A7, SH2D1A, GNG13, GRIPAP1, URAD, SMPX, TLE7, RANBP3L, CXCL13, TMEM31, CTSW, TMIGD3, CLCA2, PBOV1, DGCR6, PADI6, LIMK1, OR2T12, LRFN1, MALL, SIX1, CLRN2, RHOJ, TMEM63A,
NLRP6, PCDHGA4, IFI44, NCKAP1L, GOLGA8H, PCGF5, LOXL1, GP2, HSF5, ITGB3, GPR4, CCDC88C, QRFP, NOL11, LY6G6C, UMOD, WDR33, MADD, CLEC20A, EMX2, SLC52A1, LRRC74A, LMOD3, AMBP, IL17F,
SBK3, TBX15, ERVH48-1, DLL4, TOPAZ1, CES4A, SLC28A2, CLMN, ZNF556, KCNE1, TCERG1L, DDX49, C3orf22, GREM1, RORC, UFSP1, FBXL15, ODC1, KHDC3L, ZCWPW2, ZNF703, AKNAD1, KLHL41, MYL4, STOML3,
ACKR2, TRPM5, LGSN, RALGAPB, SMYD1, SLC25A11, OR8A1, EFCAB3, LMOD2, NLRP3, MAP3K19, GJC2, GRAP2, RAB7B, SLC5A7, IGFL3, UGT1A8, TIGIT, GPR35, ABRAXAS2, PDK4, ARHGDIA, ATP11A, HELT, PBX1,
HAL, FGFBP1, TMEM33, LY6K, HSD11B1L, MS4A5, GNAI2, RCE1, TBX22, GPR150, FAM186B, ERAS, MBTPS2, APOL4, CYP4A22, EHF, TRPC5OS
